Organism: Homo sapiens
Source: Enrichr library LINCS L1000 Chem Pert
Set type: genes differentially expressed after treatment with a drug or compound
Resource: https://clue.io/

Up-regulated or higher (37):
- ARPC2 (actin related protein 2/3 complex subunit 2)
- BABAM2 (BRISC and BRCA1 A complex member 2)
- CASKIN2 (CASK interacting protein 2)
- CBLL1 (Cbl proto-oncogene like 1)
- CCDC25 (coiled-coil domain containing 25)
- CCNB1 (cyclin B1)
- CDC27 (cell division cycle 27)
- CMAS (cytidine monophosphate N-acetylneuraminic acid synthetase)
- COMT (catechol-O-methyltransferase)
- DDB2 (damage specific DNA binding protein 2)
- DSP (desmoplakin)
- EHD2 (EH domain containing 2)
- ERG28 (ergosterol biosynthesis 28 homolog)
- GFPT1 (glutamine--fructose-6-phosphate transaminase 1)
- GNAI3 (G protein subunit alpha i3)
- HBS1L (HBS1 like translational GTPase)
- HUS1 (HUS1 checkpoint clamp component)
- IGF1R (insulin like growth factor 1 receptor)
- IL6ST (interleukin 6 cytokine family signal transducer)
- ITGB3 (integrin subunit beta 3)
- LLPH (LLP homolog, long-term synaptic facilitation factor)
- LOC440434
- MPC2 (mitochondrial pyruvate carrier 2)
- NR0B2 (nuclear receptor subfamily 0 group B member 2)
- NR2F6 (nuclear receptor subfamily 2 group F member 6)
- NTRK2 (neurotrophic receptor tyrosine kinase 2)
- NUP214 (nucleoporin 214)
- PARD3 (par-3 family cell polarity regulator)
- PKLR (pyruvate kinase L/R)
- PLSCR1 (phospholipid scramblase 1)
- PMPCA (peptidase, mitochondrial processing subunit alpha)
- PNLIPRP2 (pancreatic lipase related protein 2 (gene/pseudogene))
- RARB (retinoic acid receptor beta)
- ST3GAL6 (ST3 beta-galactoside alpha-2,3-sialyltransferase 6)
- TCP11L1 (t-complex 11 like 1)
- WNT7A (Wnt family member 7A)
- WSB2 (WD repeat and SOCS box containing 2)

Down-regulated or lower (80):
FGF5, TOX4, ASIC2, CA14, CDKN2D, ALX3, AKR1A1, HLA-DMA, ABCA6, GYS1, GAPDH, ZNF862, CDKN1A, DCUN1D4, CHMP1B, ARF4, DDR1, BCR, FAM153A, C2, NALF1, BHLHE40, CEP131, CDC40, ABCA5,
CACNB1, MAMLD1, HCG4, PTPN1, PIK3R4, HSD17B11, CDT1, AMACR, ATP2C1, AQP1, CAPN10, EPHA2, JPT2, GTF3C2, GLP2R, MTCL1, AKR1B1, ATXN10, CCR9, CA4, EPN1, IL4R, ABCF2, H3C8, MTERF3,
ACSBG1, CASP6, ILK, CYP2A7, ARRB2, DDX3X, ARHGAP25, NRF1, SH3BP5, HNRNPAB, AKT1, ALG12, LDB3, CCL18, EHMT1, CHD8, HFE, AKIRIN2-AS1, CNPY2, LINC01565, ASMTL, ZNF821, TMCO1, DKFZP434A062, ARID4A,
SMNDC1, FAM149B1, BCLAF1, HDAC6, CARMIL1

Gene list: CPC014 A375 6H-BRD-K49865102-10.0
